# FASTKD3

Organism: Homo sapiens
Source: Harmonizome dataset LINCS L1000 CMAP CRISPR Knockout Consensus Signatures
Set type: gene perturbation
Association: gene-gene associations by differential expression of gene A following perturbation of gene B
Measurement: gene expression by L1000 assay

FAST kinase domains 3. This gene encodes a member of a small family of Fas-activated serine/threonine kinase domain (FASTKD) containing proteins that share an amino terminal mitochondrial targeting domain and multiple carboxy terminal FAST domains as well as a putative RNA-binding RAP domain. The members of this family are ubiquitously expressed and are generally most abundant in mitochondria-enriched tissues such as heart, skeletal muscle and brown-adipose tissue. Some members of this protein family may play a role in apoptosis. The protein encoded by this gene interacts with components of the mitochondrial respiratory and translation networks. A pseudogene of this gene is also present on chromosome 5. Alternative splicing results in multiple transcript variants. [provided by RefSeq, Jan 2013] (NCBI Entrez Gene Database, 79072)

Increased expression (250):
GNAS, HOPX, CYP4B1, PROM1, RNASE1, SORL1, TGM2, TCTA, SELENOP, ARHGDIB, CANT1, H2BC12, CHI3L1, LSM5, HSPA1A, WT1, COPS7A, ADGRF5, TYROBP, CGRRF1, LOC283683, TXNDC9, CD163, LMO2, C1QB,
MYO5C, MEOX2, SERPINF1, HDGFL3, CTSH, MS4A6A, KRT18, SYBU, ALOX5AP, KRT19, SC5D, PCLAF, MRPS30, SPR, S100A2, MECOM, CCL18, CD93, MED21, RGS5, TACSTD2, KIF1A, INPP4B, IDS, PDZD2,
ANKRD10, ME1, EGFL6, HMGCS1, CD14, ELK3, CHI3L2, SLC19A2, NXT2, POSTN, PFDN4, ARF3, ABHD3, HSPB8, ANXA4, REEP5, TM4SF1, SNX10, PTPRE, AKAP13, PCDH17, OXTR, SAMSN1, PCOLCE2, TM2D3,
ARID4B, MS4A4A, S100A4, CCND2, ASNS, RXYLT1, MB, ALOX5, NEFM, MGAT2, ARHGAP44, MGAT4A, SCRG1, SMAD7, TYMS, SPARCL1, CDC40, NUPR1, PCNA, MTUS1, TNFAIP6, THSD7A, NPTN, TNFRSF1A, NPC2,
SEPTIN6, MLF2, TENT5A, DDX3Y, MGP, ST6GALNAC5, G6PD, ITGB2, DPP8, TSPYL5, STK17A, FBXL14, FCER1G, ADGRL2, SLC46A3, PACRG, SPP1, PKM, ITGAM, LRRFIP1, RNF19B, AVL9, ADCY7, S100A11, TSPAN13,
PLBD1, QPCT, NME4, CCDC88A, ATP5F1E, TMEM267, STK26, MTX2, SLC1A3, COMT, HEXIM1, EFR3A, MSRB1, RPIA, MPPED2, FUT8, EMP1, CLPX, GYG1, STX4, MIS18BP1, SMYD2, CTNNA2, TIMP1, MYC,
STAT6, RNPS1, ACYP2, FRY, ABCA3, HS3ST2, NIT1, SPINK1, PAIP1, COQ10B, MYL12B, ALDH1A2, ADAMTS3, SIKE1, HAUS3, REEP1, CYTL1, VAPA, SERPINA3, DYNLL1, USP6NL, GPNMB, UNC50, GPI, SEC61G,
AHNAK2, DNAAF2, CUX1, GAP43, GATM, WDR37, PCSK6, CCR1, SPINK2, BCHE, WASF1, RAPGEF5, SPATA20, ATP5MG, RNF139, SECISBP2L, F13A1, PPP2R2B, UBE2E1, WASL, PDGFD, COX17, HMGN3, PLCH1, LAT2,
KDR, CPB1, AP5M1, NACC2, ZSCAN31, EHD4, EIF4G1, CCDC181, OXA1L, KDM5D, ID2, SOS2, PKP2, SUSD6, CCT5, PLPPR4, GOLGA8H, TMX4, ZNF22, KHDRBS3, ASS1, AQP4, SNCG, ADIPOR2, RIMS3,
MFAP5, PCDH8, CDS2, CTSZ, TSEN2, GULP1, IRAK1, DPY19L1, SF3A2, ADAMTSL3, SERPING1, BMPR2, NECAP1, AKAP8, MTM1, MED28, BCAT2, TBX2, GAB2, WFDC2, TPSAB1, C1QA, ZBBX, PCP4, SACM1L

Decreased expression (248):
EIF5A, VNN1, BAMBI, ADM, MME, THBS1, CXCL12, WNT5A, ADD3, SFRP1, TXNIP, COG7, HTRA1, ERAP2, TFF1, IL7R, SDC1, FST, PSAP, ROBO1, H1-10, DLK1, BIRC3, CAMK2N1, CAV1,
MYBL1, NVL, TKTL1, SPOCK1, AOC1, AKR7A3, RFNG, S100A7, PHLDA1, DLX5, GUCY2C, FHL1, PYGB, ECM1, PSMB9, IFRD2, GBA3, MDK, MYH10, NTS, PDGFRA, DPP4, IVNS1ABP, ZNF721, CDH1,
PHLDA2, CALML5, IL2RG, CEMIP, CYBA, NANOG, CRELD2, CLIC3, ATP8B1, PALLD, HELLS, GDF3, TUBB2A, WFDC1, ZNF160, IPO7, GTF2H3, GJA1, EIF2S3, CXCL9, RCBTB2, TSPAN4, NID2, HNRNPH3, ALDOB,
MRPS16, CALB1, RRAS2, IFI6, ITPR3, PPP3CB, SLC16A1, CASP1, ID4, SRC, NID1, NTRK2, ID1, GPD1, FBN1, WEE1, F3, GZMA, KYNU, MMP12, KLF11, PRR11, KLK11, PPBP, FMO1,
GSTM3, SLC6A8, DDIT4, NXN, PIM1, CA2, IKBKE, PBX3, E2F2, GBP1, ANGPTL2, ACTA1, CD3E, PDZRN3, KLF4, NQO1, MARCKS, SNAI2, CD40, COL7A1, RRS1, NPIPB3, AKAP1, CCNB1, CELSR2,
FSCN1, ACO2, IDO1, DDX60, CD8A, HAUS2, ACP3, IRF1, RCAN1, SLAMF7, SCGB1D2, UBE2G2, TFAP2C, MYL1, CYCS, ACTG2, DCT, EGR3, CORO1C, GLG1, ZNF611, GPX4, AZGP1, SNHG32, TPM2,
COLEC11, TMEM14B, HOMER3, ALDH7A1, LIG1, LTB, CSNK1E, TFF3, UPP1, P4HB, RPS5, CTBP2, MPHOSPH8, CA9, CCN5, TNNI2, BTG1, CST7, PBX1, ARHGEF5, ADCY1, LRRC15, PPP2CB, TOX3, FBXW12,
SCGB2A1, PPP1R1A, GZMB, BPHL, RNF167, ETFB, GPX1, PTPN1, BUB3, HLA-B, MYH2, EFEMP1, RAB25, COL5A1, LIN28A, SEMA3B, CD38, SH2B2, COL1A2, AK4, POU5F1P3, PAQR4, NQO2, SEPTIN11, HAL,
SMC1A, FERMT1, PYCARD, BMP2, GPATCH8, XPO7, MRPS18B, SLC7A9, MZB1, UBE2C, ALDH4A1, DDX50, INSM1, LARS1, AVPI1, LOXL2, BCL11B, POU5F1B, NT5E, F2RL1, MXRA8, FXYD3, PLPP3, GPX2, CGA,
FZD5, ECI2, GMDS, CD2, NAV2, ANKS1B, PHKA1, KLRK1, NLRP2, DCXR, DHRS7, PF4, ENPP1, SFRP4, ZNF451, TADA2A, ZNF430, FOSB, NPDC1, TMC5, MACROH2A2, IVL, APOL2

Link: https://ncbi.nlm.nih.gov/gene/79072
